Organism: Homo sapiens
Source: Enrichr library Sciplex Drug Perturbation Signatures 2025
Set type: genes differentially expressed after treatment with a drug or compound
Resource: https://jaspar.elixir.no/

Up-regulated or higher (500):
AAK1, ABCC1, ABCC2, ABTB3, ACSL3, ACTN4, ACTR2, AKAP13, AKR1B10, AKR1C1, AKR1C2, ALDH1A1, ANLN, ANXA1, ANXA11, ANXA2, AOPEP, AP3D1, APOO, ARHGAP11B, ARHGAP35, ARID2, ARL4C, ARPC4-TTLL3, ASCC3,
ASXL2, ATAD2, ATAD5, ATP11C, ATP1A4, ATP1B1, ATP1B3, ATP2B1, ATP6V1D, ATP6V1F, ATP6V1H, ATP9A, ATRX, AURKA, B4GALT5, BASP1, BDP1, BLTP1, BMP6, BMPR1A, BMS1, BOD1L1, BPTF, BRD3, BRI3BP,
BTBD3, BUB1B, CADM1, CALR, CAMSAP2, CAND1, CAP1, CARMIL1, CCDC150, CCDC57, CCDC88A, CCDC92, CCNI, CCT7, CD151, CD81, CDC42BPA, CDC50A, CDCA2, CEBPZ, CEBPZOS, CEMIP2, CENPE, CEP128, CEP152,
CEP83, CHCHD2, CHD3, CHD4, CHD8, CHML, CKAP4, CLEC16A, CLNS1A, CMTM6, CNKSR2, CNNM1, CNNM3, CNTN1, COG7, COPE, COPS6, COX6C, CPA6, CPEB2, CPLX2, CPSF3, CREBBP, CSGALNACT1, CTDSPL2,
CTNND1, CUEDC1, CXXC5, DCBLD2, DDRGK1, DDTL, DDX1, DDX56, DEK, DENND1A, DENND5B, DEPDC1B, DGUOK, DHX34, DIAPH1, DIXDC1, DLGAP3, DNA2, DNAJB6, DNAJC1, DNMBP, DRC9, DSPP, DST, DSTN,
DUS2, DYNC1LI1, DYNC2I2, DYNLRB1, DYRK1A, ECD, EDN1, EEF2, EGLN1, EIF2S3, EIF4G3, EIF5AL1, EIF5B, ELAVL1, ELOF1, ELOVL2, EMC3, EMC7, EMP3, ENO1, EPB41L2, EPB41L4A, EPN2, ERC2, ETV4,
EVA1C, EXOSC2, EYA3, FAM120A, FAM168A, FAM222B, FBXO46, FER, FOXK2, FTL, FTO, FXR1, FXYD5, GALM, GAPDH, GCLM, GEN1, GIGYF2, GINM1, GIT2, GLYAT, GNAS, GOLGA8B, GPC1, GPD2,
GPN3, GPR75-ASB3, GPX2, GRAMD1B, GRB14, GRB2, GSTP1, GTSE1, H3-3B, HACD1, HACD3, HDGF, HDLBP, HMOX1, HP1BP3, HSP90AB1, HSP90B1, HSPA4, HSPB1, HSPH1, HUWE1, IFFO2, IPO9, IQCJ-SCHIP1, IQGAP2,
IRF2BP2, ISG20L2, ITCH, KCMF1, KCTD13, KDELR1, KIAA0319, KIAA0319L, KIF21A, KIF5B, KLHDC4, KNL1, KNOP1, KPNA2, KPNB1, KRT18, KRT19, KRT7, KRT8, KRT81, KTN1, LAMC1, LARGE1, LCLAT1, LDAH,
LITAF, LMAN2, LRP10, LRP6, LRRC59, MACF1, MAD1L1, MAGT1, MAML2, MAP4, MAP7, MARCHF6, MASTL, MBD4, MCM4, MCM6, MCM7, MCTS1, METTL26, MGAT5, MGME1, MGST1, MIS18BP1, MKNK2, MOB1A,
MORC4, MORF4L1, MPV17, MPZL1, MRPL52, MRPS18B, MSI2, MTDH, MTFR1, MTG2, MTHFD1, MTPN, MUSK, MYCBP2, MYH10, MYH14, MYL6, MYLK, MYO10, MYOF, NAA25, NARS2, NCAPD2, NCOA3, NDUFA10,
NDUFC2, NEDD9, NETO2, NFE2L2, NFIB, NIN, NIPA1, NIPBL, NKTR, NLK, NLN, NME1, NOP56, NOTCH3, NPEPPS, NPRL3, NR6A1, NRCAM, NRDC, NRIP1, NT5C2, NUDT9, OAZ1, ORAI2, OSBPL10,
OSBPL8, PAFAH1B2, PANK3, PARD6B, PCDHB16, PCLO, PCM1, PCSK7, PDCD5, PDK4, PDLIM5, PDS5A, PDSS2, PERP, PFN1, PGRMC2, PHB2, PHGDH, PIBF1, PIGN, PIGX, PKM, PKN2, PLCXD3, PLP2,
PLXNC1, PNN, POFUT4, POLK, POLR2I, POLR2L, POM121, PPIB, PPME1, PPP1CA, PPP3CA, PPP4R2, PRIM2, PRKAR1A, PRKD3, PRKDC, PROC, PRRC2B, PRRC2C, PSMA7, PSMB7, PSMD8, PSMF1, PTBP1, PTGES2,
PTK2, PTMS, PTPN11, PTPRJ, PTPRM, RAB31, RAB33B, RAB6A, RAD51B, RAI14, RALGAPA1, RALGPS2, RAPGEF1, RBL1, RBM15, RBM19, REPS1, RGS20, RNASE12, RNASEH1, RNASEK, RNF10, RNF213, RNFT2, RNGTT,
ROCK2, RPL31, RPL32, RPL5, RPL6, RPL7A, RPLP1, RPS16, RPS17, RPS18, RPS23, RPS3A, RPS8, RSL1D1, RSL24D1, RSRC1, RTN4, S100A10, S100A4, S100A6, SAMD1, SCAMP3, SCARB1, SCD, SCMH1,
SCRN1, SEMA4G, SEPTIN6, SERBP1, SET, SETD5, SF3B1, SKAP2, SLC12A2, SLC19A1, SLC1A4, SLC1A5, SLC2A6, SLC35B4, SLC38A1, SLC39A6, SLC41A2, SLC7A1, SLC7A5, SLF2, SLK, SMAD5, SMARCD1, SMC3, SMC4,
SMYD4, SNAPC1, SOX9, SPINT2, SPTBN1, SQLE, SRC, SRRM2, SSRP1, STAT1, STAT6, SUGP2, SUPT16H, SYNCRIP, SYNE2, SYT1, TAC4, TACC1, TANC1, TAX1BP1, TEAD1, TFAM, TGFBR2, THADA, THOC2,
THRB, TK1, TKT, TLN1, TM4SF1, TM4SF18, TMBIM6, TMEM123, TMEM161A, TMEM33, TMOD3, TMX1, TNFSF15, TOB1, TPD52L1, TPM1, TPM4, TRERF1, TRIM16, TSC22D1, TTK, TUBA1B, TUBGCP2, UBAP1, UBASH3B,
UBC, UBL4A, UBP1, UBTF, UBXN4, UGDH, UQCRH, URB1, VPS13A, VPS72, VWA8, WDHD1, WDR54, WNK1, WWOX, WWTR1, YEATS2, YES1, YIPF5, YWHAB, YY1, ZC3H15, ZFP36L1, ZNF106, ZUP1

Down-regulated or lower (500):
CFH ASPH PTGR1 EEF2K ATG4B RBFOX2 NPAS2 SPPL3 STK39 AHCY PTEN DGLUCY RPS11 DBT PCDH9 VTI1A CAMKMT POLE2 CNKSR3 CD46 PIK3C2A MAP3K13 KIFC3 MAP3K2 OPHN1
ZCCHC7 LATS1 CCDC91 DIP2B LANCL1 RPS6KC1 TP63 FKBP2 SPATS2 AHNAK2 FGB XPO7 VPS37A RAB10 LARP4B NDUFAF6 KLF3 PAPPA RHOBTB1 TM4SF4 IMMP2L TENT2 PDIA4 LGR4 LRMDA
BTBD7 USP32 GSPT1 TAOK1 SQSTM1 DNM2 RNF43 MTCL1 POLR2A SLC25A2 TRIM24 PRKCA MEF2D MED13L ERN1 FARS2 NR4A1 UBAP2 AIFM2 EVI5 GRB10 TARBP1 MARK3 XPO6 NEMF
FLVCR1 DNAAF9 ASAP1 CA12 FLNB HSPA9 FSTL4 MAGI2 LAMB1 SFTPA2 ADGRV1 RPH3AL TMC5 LIMD1 RUNDC1 ARID4B DCAF6 KDM6A PLA2R1 FAF1 WASHC5 STIM1 JPT2 RHPN2 ANXA4
WASL AUTS2 ESYT2 ARHGAP26 SCAF8 IGF2BP3 MAP1B U2SURP UBE2R2 FMNL2 SHOC2 CHD9 ATXN10 COX5B EIF4A1 FN1 FA2H GFOD2 REV1 LCOR HJURP MTUS1 DDX52 KIDINS220 GPCPD1
PKP4 TUBGCP5 LSM14A SEPTIN9 DPP8 ZFHX3 NFAT5 ZNF609 SEC31A FOXO1 TMCC1 ATXN1 LRBA FAF2 PRKAG1 ABCC4 SRGAP1 CACNA2D1 NHS INTS6 RRP12 SCAF11 CNTNAP3B ATP2A2 SLC35F3
FRMD4A GAREM1 MINDY2 R3HCC1L SEMA4B MCCC1 PACS1 WWC1 CLASP2 HNRNPC ACACA MAPK8 SLC20A2 EHBP1 RPS6KA3 DDX42 GLB1 SYNJ2 PPM1B YWHAQ NCOR2 GLIS3 ACAP2 TGFB2 TRIO
CLDN2 UBAC2 DDB2 LRRFIP1 NFATC3 RPRD2 FBXO17 ABR ACLY ST6GAL2 DPM1 SMURF2 SPPL2A KYNU OLA1 PLEKHA7 TBCE SVIL CKAP5 PRKCSH TMEM192 USP37 CAMK2D SEMA3C RRBP1
NSUN2 RPAP2 GTF2IRD1 PLCH1 CSNK1A1 STAM2 FCGBP MYO6 IKBKB MCU AGO3 RERE RSBN1L PDXDC1 ACYP2 GOLM2 TTC7A TM7SF3 SIK3 HSDL2 OSBPL9 SPTLC2 IFT140 PPCDC NHSL1
BICC1 EEA1 IGF1R RBM39 ZBTB20 PTPRF PPFIA1 BABAM2 ST3GAL3 TTC19 SDF2 S100A11 TXNRD1 AKT3 COL4A5 RPS6 MLPH KLF5 RACK1 EMP2 MUC5AC XPOT ZMAT4 VDAC2 CWC27
CTTN LSM12 REV3L MAP4K4 CNTLN FEZ2 ARHGAP12 GPATCH8 CPT1A DAPK1 IRS2 TSC2 TOM1L1 PHC3 MISP PHF14 MBTD1 ICE2 IPO7 PTPRA SLC25A37 PLAUR KDM3B SYT17 ARHGEF28
MAML3 NCOA2 FAM107B TNFRSF10B DOCK5 SENP6 ARIH1 OGDH RPS29 ATE1 RPLP2 STK24 EZR RNF217 PROCR CELF1 IFT74 WSB1 CNOT2 PLD3 SBF2 TTC28 CRIM1 PARD3 CTBP2
NSMCE2 NOP58 GSE1 RAB1A NUMB FAM168B UTP6 TLE1 SLC30A5 WIPF1 ZSWIM6 RFX3 TPCN1 TDRD3 NINL NOSTRIN RBPMS PRICKLE2 E2F3 NEDD4 PTPN12 RPS19 NR1D2 GULP1 ASH1L
PLCB4 DHRS3 RHOBTB3 DNAJC10 PLA2G4A ZNF652 GOLGB1 TC2N RPL14 BTBD9 ITGB4 UNK EFNA5 MIA3 DUSP4 MYO1D UBA2 GARRE1 PALS1 NRP1 FAT1 MAP3K14 IGSF11 FANCL N4BP2L2
PARN EPS8 POC1B RFX7 ANTXR1 SEC11A MEIS3 EXT1 KANSL1 MICU1 LPAR1 NTN4 NBEA ADD3 CTDSPL BLM BMPR2 MAP3K20 PDE10A PDPR MAGI3 PARP4 RANBP17 UBE2D3 P4HA1
ABCC3 GPRIN3 PDCD6IP PDE8A WDR12 HIBADH CEP95 CYRIB DPP9 EML4 GOSR1 SHANK2 TRIP4 HERC4 STX8 HSPG2 TMEM117 LLGL2 TBC1D8 PDE7A WDR59 L2HGDH PDE3A CPLANE1 SLC22A23
TRAPPC12 XPNPEP3 ZZZ3 SLC25A33 THSD4 PTP4A2 CUX1 VPS35L TFDP2 AP2A2 MUC5B TFCP2 ABL2 ATP8B1 TALDO1 CP MAPK6 NRP2 CEP112 HDAC8 PIGF ELF2 RORA VPS13B RPS20
NEB APP ENSA ABHD18 CPSF6 SIPA1L3 MPRIP CEACAM6 CRTC3 FARSB IQGAP1 DPY19L1 ENAH GNB5 RBMS1 TRAK1 ATOSA HM13 EIF2AK3 ZNF461 RBFOX3 ALKBH5 ITFG1 GCC2 ZKSCAN1
YWHAE LTBP1 AK4 ANKRD44 MICAL3 CHD7 SMAD3 FILIP1 ZNF280D GPR39 PHACTR4 PAWR WDFY3 TNRC6B HIPK2 MDM2 LTAP1 UTY PIR FOXP1 ATF7IP2 PRR14L GRAMD1A BICD1 LIMS1
ALDH3B1 MBNL1 ABHD12 SPAG7 UBE3A HIP1 ARID1A AK1 TNPO3 UBTD2 ZNF398 CACNA1D SETD1B HECTD4 H1-10 KPNA6 UBE2D2 WAC CDC123 UBAP2L ITPRIPL2 DGKH PAFAH1B1 ACBD3 ABTB2

Gene list: A549 CUDC-101 10NM 24H
